Gsf1243 Dnmt1 Guadecitabine 100Nm GSE111305 1
Homo sapiens, Enrichr library RNAseq Automatic GEO Signatures Human

Study: GSE111305
Set type: genes differentially expressed between conditions of a GEO RNA-seq study

Up-regulated or higher (250):
GREM1, ELOB, IGFBP4, MYH3, GGT5, ID1, DLX3, CD24, ACTC1, AC066615.1, MMP1, WNK4, RBM24, PDIA5, GSTT2B, MMP11, HHIP, ENG, ASB5, ID3, RAB31, CYGB, FOXM1, CKB, IL7R,
FGD4, NIPSNAP1, HCN2, FST, RHOB, OCIAD2, HSD11B1, HMGA1, SRGN, COXFA4, PEDS1, MAP2K3, TMSB10, ACAN, FURIN, EDNRA, MPC2, ANKRD37, GREM2, COTL1, NXN, HR, SCARA3, RABGAP1, NCAM1,
AC109829.2, TSPAN15, EMILIN2, CCDC85A, RNASET2, RASL10B, HLA-DMA, HSPB2, AL135787.1, SEZ6L2, PLEK2, KCNJ8, NRXN2, KRT7, CRIP1, SYT12, SUSD2, MALL, MATN2, KISS1, ISG20, FRMPD3, AC009950.1, HSPA2, ITIH3,
F2R, SLC1A7, NXPH3, FMN2, CAPG, FKBP1A, FGFRL1, ACOT7, HAS2, NCS1, SLC16A5, IL18, S100P, FEZ2, MAPK3, APCDD1L, ANKRD1, BEX1, TMEM50A, ALDH1A3, FGFR3, COL13A1, SHROOM3, CITED2, IGF2,
TMEM200A, DHFR, TUBB3, ADAMTS5, STING1, SAA1, FGL2, SPRYD3, BCAP31, PACSIN3, IFI30, CSPG4, NOG, CCDC9B, SUSD3, SMAD6, NDRG4, IL13RA1, LBH, SMAD9, CYB561, HAAO, EMCN, DIO2, MTCH1,
SCUBE3, LGMN, EXTL1, LY6K, STK17B, MMP19, SOX18, SPOCD1, MMP3, SLC6A8, MYL12A, SLC7A8, SMOC1, TSPAN13, RGS4, ZNF423, HSPB7, NBL1, TRIM29, ATOH8, TYRO3, KRT14, ERCC2, FOXS1, CLIC3,
PLPP4, NIPSNAP3A, AQP1, UPK1B, SNAI1, TFPI2, FZD5, CNTN1, AKAP19, ALDOC, GPSM3, GNG2, ITGA5, RAC2, ADRA2C, ADRA1B, SCNN1A, KRT81, MAP3K5, GALNT1, MDGA1, PRKD1, FOXC2, RASL11A, NPR3,
LMO7, S100A2, PLAC8, PTGES, CPNE5, SNX25, PODXL, KIF7, BCL2L1, RTN1, CALR, IL21R, EFHD1, PGF, SLC44A2, SARDH, ALDH1A1, SEMA7A, CRADD, INO80C, MMP24, RTN2, NPAS1, FMC1-LUC7L2, PLCD3,
MYOM1, CORO1A, DUSP4, IFI27, IL17RE, PLEKHA6, CHL1, PPME1, NACC2, CCDC68, IGFBP2, KRT16, GABRA5, EHD3, SPAAR, DKK1, ACTN4, HCLS1, VEGFC, RP5-850E9.3, CPM, REEP2, RFTN1, F2RL2, FBLN5,
LAPTM5, RASL11B, DUSP1, SMIM43, SMAD7, JPT1, CLIC1, ALPL, B3GLCT, CPPED1, GALNT6, PROCR, FZD8, SAMD11, HAS1, KAZALD1, GLDN, SFRP2, KRT8, ECSCR, PRRX2, HACD4, SYNDIG1, GAL, COX8A

Down-regulated or lower (250):
ABCA3, ABCA6, ABCA8, ABCA9, AC125232.1, AC138969.4, AC240274.1, ACKR3, ACKR4, ACSS1, ADAMTS10, ADGRA2, ADGRD1, ADM2, AGAP12P, AL513122.2, AMMECR1, ANKRD12, ARHGAP26, ARHGAP28, ARHGEF2, ARL4C, BANP, BEND3P3, BEND7,
BTAF1, BTBD19, C17orf58, C1R, C1S, C3orf80, CACNA1C, CACNB4, CASP4, CBS, CCL2, CCN4, CD200, CD38, CDC42BPA, CDH13, CDX1, CELF2, CEP295, CGREF1, CH17-472G23.4, CH507-42P11.8, CH507-9B2.4, CHAC1, CHD1,
CHI3L1, CHST15, CLCN5, CLK1, CLTCL1, CMSS1, CNOT12, COL15A1, COL21A1, COL3A1, COL4A3, COLEC12, CPE, CPNE7, CPZ, CRY1, CYP4V2, DAAM1, DAB1, DAB2, DAPK1, DCLK1, DDHD1, DDIT3, DDIT4,
DNAH10OS, DOCK11, DPP4, DPT, DRAM1, DUSP22, ECM2, EFEMP1, EGFR, ELAPOR2, EPHA4, FAM156A, FAM20C, FBXL7, FIBIN, FJX1, FRY, GAS7, GASK1B, GBE1, GFOD1, GFPT2, GJA1, GLS, GNL3,
GOLGA4, GOLGA8A, GOLGA8N, GPRC5B, GPSM2, GSDMB, GTF2IRD2, GYPC, HEG1, HSPE1-MOB4, IFI16, IL15RA, IL16, IL18R1, IL1R1, INHBE, INTS3, IQCJ-SCHIP1, IRF2BPL, ITGA8, ITGB1P1, ITGB8, JADE1, KCNJ12, KCNK15,
KCTD16, KDM4B, KHDRBS3, KIF26B, LACC1, LANCL2, LIMA1, LRRC37A3, LRRC8D, MARS1, MAST2, MBP, MEDAG, MEST, MFAP4, MKNK2, MKX, MSC, MT-ND4L, MT-ND5, MYH11, NBPF26, NBPF8, NBPF9, NCOA3,
NIBAN1, NLGN1, NPIPA1, NPIPB4, NRBF2, NRXN3, NTN4, OGT, PADI2, PAN2, PAPPA2, PCDHGA10, PCDHGA9, PCDHGB6, PHF10, PIM1, PKD1, PKD1P1, PKD1P5, PKD1P6, PKIB, PKP2, PLXNA1, PNMA2, PPL,
PRKG1, PSIP1, PTGFR, PTX3, RAB30, RAB3IP, RAPH1, RCC1, RGS11, RHOBTB3, RHOJ, RMND5A, RP11-1212A22.1, RP11-162P23.2, RP11-488L18.4, RP11-51F16.8, RP11-697E2.6, RP11-958N24.1, RUNX1, RUNX1T1, SAMD12, SAMD9L, SCARA5, SCN8A, SDAD1,
SERAC1, SETBP1, SETD2, SETD5, SGK1, SH3BP5, SHMT2, SIPA1L3, SLC46A3, SLC6A9, SLC7A11, SMG1P7, SOD2, SPON1, SRGAP2D, SRRM2, ST3GAL5, STXBP6, SUN1, SVEP1, SYBU, TLNRD1, TNFAIP2, TNFRSF11B, TNIK,
TPBG, TRAF5, TRIB3, TSHZ2, TUBE1, TYMP, UBXN2B, UCK2, USP53, VEGFA, WARS1, WASH5P, WDR19, WDR90, WNT2, WSB1, XAF1, XPOT, ZBTB45P2, ZC3H8, ZCCHC8, ZFC3H1, ZNF37A, ZNF469, ZSWIM4
